Organism: Homo sapiens
Source: Enrichr library RNAseq Automatic GEO Signatures Human
Set type: genes differentially expressed between conditions of a GEO RNA-seq study

Up-regulated or higher (250):
ABC13-48559800H2.1, ABHD3, ABTB2, AC000089.3, AC016739.2, AC138969.4, ACER2, ACTBP11, ADCY5, ARAP3, ARFGEF3, ARHGAP26, ARHGEF2, ARHGEF4, ARPC4-TTLL3, ART3, ASB6, ATOSB, ATP2C2, AXL, B3GNT7, BAIAP2L2, BBC3, BCL11A, BCL9L,
BICD2, BORCS8-MEF2B, C10orf55, C15orf62, C17orf67, C1QTNF1, CASZ1, CCDC61, CDC50B, CDCA4, CEBPB, CH17-385C13.2, CLDN4, CLSTN1, CMIP, CNNM3, COL17A1, CPT1B, CPTP, CSF1, CTC-398G3.2, CTC-484M2.1, CTD-2021K4.1, CYP2S1, DENND2B,
DEXI, DHFRP1, DNMBP, DPP3, DUX4L51, ECE1, EDARADD, EEF1A1P25, EEF1A1P5, EGFR, EHD1, EHD4, EIF4A1P2, EPHA2, EPS8L3, ERN1, ESRRA, ETV4, FAHD2B, FAR2, FBLN1, FHIP1A, FOXL1, FST, FTH1P16,
FTH1P3, FTH1P7, FURIN, FZD10, GAPDHP44, GAPDHP61, GOLGA3, GPSM1, GPX1P1, GRK5, GSTT2, HDAC4, HDAC5, HIPK1, HMGA1P1, HNRNPA1P7, HPN, HR, HSP90AB3P, HSPG2, ICAM1, IGFN1, IL22RA1, IL4R, IRAK2,
JUP, KATNAL1, KCNK5, KIRREL3, KIT, KLC2, KLF13, KLF16, KLHL21, KRT13, KRT16, KRT6A, KRT6B, KRT8P3, KRT8P48, KRT8P9, LIF, LLNLF-176F2.1, LMTK2, LRP10, LYN, MAFF, MAP2K3, MAP3K7CL, MEF2D,
MISP, MON1B, MT1H, MTCL1, MYO10, NAB1, NAPRT, NFKB1, NFKB2, NFKBIA, NIPAL1, NOMO3, NOS2, NPHP3-ACAD11, NPIPB6, NPY4R2, PADI1, PAPPA, PCDHGA9, PCDHGC5, PCNT, PDLIM4, PDZD8, PEDS1, PER1,
PLEC, PLEKHM1, PLPP3, POLG, POTEF, PPP1R35, PRDM8, PREX1, PRKCD, PRRG2, PRRT1, PTCH2, PTPRCAP, PXDN, RAB40B, RAB43, RABGGTA, RDH10, RELL1, RHBDF2, RIMBP3C, RP1-89D4.1, RP11-1280N14.3, RP11-133K1.1, RP11-159J3.1,
RP11-307A17.2, RP11-497H16.7, RP11-544M22.13, RP11-561C5.4, RP11-586D19.1, RP11-763B22.3, RP11-849F2.7, RP11-872D17.8, RP11-958N24.2, RP4-612B15.2, RPL13P12, RPL21P131, RPL23AP87, RPL34P27, RPL3P2, RPL3P9, RPL4P5, RPS26P6, RPS2P46, RPSAP54, RTN2, RUMY2, SAR1B, SELENOM, SEMA3F,
SEMA7A, SH3BP1, SH3PXD2B, SHBG, SIK3, SLC12A7, SLC2A3P1, SLC35A2, SLC35E4, SLC7A5, SLCO4A1, SMAD3, SMG1P4, SMOX, SNPH, SOD3, SPECC1L-ADORA2A, SPINT1, SPTBN5, SRGAP2D, ST14, STEAP3, STK35, STRIP2, SULT1A4,
SYNJ2, TATDN2, TBC1D9, TBX6, TINAGL1, TMEM184B, TNFAIP3, TP53TG5, TRAF3, TRIM7, TRIM8, TTC22, TTC9, TUBB2A, TUBBP1, USP54, VPS53, WNT4, WNT7A, XXBAC-BPG246D15.9, ZBTB42, ZBTB46, ZC3H12A, ZNF212, ZNF322P1

Down-regulated or lower (250):
AC005363.9, AC009487.6, AC017081.1, AC017081.3, AC092651.1, AC093616.4, AC127070.1, ACTR3C, ADAM10, ADAT2, ADGRG2, AL022067.1, AL513122.2, AL592183.1, ALDH1A1, ALG13, AMD1, AMZ1, ANKS1B, AP3M1, AQP4, ARHGAP29, ARMC8, ARMCX7P, ASB4,
ATF2, B4GALNT2, BCLAF1, BFSP1, BTF3L4, C1orf167, C4A, CACNB2, CACNB4, CAND1, CAPZA1, CCDC146, CCDC148, CCDC160, CCNB1IP1, CCPG1, CDH8, CEP170P1, CEP295, CFAP206, CHRDL1, CHRM3, CNR1, COL28A1, COMMD2,
COPS8, CORO7-PAM16, CPSF3, CTD-2410N18.5, CTD-2550O8.5, CTD-2583A14.11, CTR9, CYBRD1, CYP8B1, DDTL, DHFR2, DMAC2L, EGFLAM, EHHADH, EIF2S3, EIF4B, ELMOD1, ENKUR, ENPP3, EPHA7, ERMARD, ESCO1, ETFDH, EXOG, FAM107A,
FAM153CP, FAM3C2P, FAM90A20, FAP, FBXO21, FCF1, FGG, FGL1, FIGN, FKTN, FLACC1, FRG1CP, FUBP1, GABARAP, GAPDHP40, GINS4, GLP2R, GLUL, GNL3, GOLGA8R, GPR37L1, GSTT2B, GUCY1A1, GYS2, H4C16,
HIPK4, HMGN2, HOGA1, HSPA8, IFI16, IFT81, IL1R1, IL33R, IMPACT, ING4, ITIH2, KCTD14, KIAA1143, KLRK1, LAX1, LEFTY1, LRIF1, LUC7L3, MBNL2, MED18, MED4, METTL14, MFAP1, MIOS, MIS18BP1,
MNS1, MPHOSPH10, MPLKIP, MROH7, MSTO2P, MT-ATP6, NAP1L6P, NDUFA9, NDUFS2, NEK11, NIF3L1, NKAPD1, NLGN4X, NME7, NOL8, NPIPA5, NSA2, NUDT13, NVL, OBI1, OLA1P3, OR7E38P, PARN, PCP4, PDE8B,
PHIP, PIGM, PKD1P1, PLBD1, PNMA3, POLE3, POLR3B, PPM1D, PPT2-EGFL8, PRLR, PRP4K, PRR16, QRSL1, RANBP2, RBM46, RHEBP1, RIDA, RIMOC1, RMI1, RP11-435I10.4, RP11-62J1.3, RP11-98J23.1, RPE, RSPH4A, RWDD2B,
SCN3A, SERF1A, SERPINA1, SGCE, SLA2, SLC25A26, SLC38A11, SLC9B1, SLTM, SNRPEP2, SNX2, SNX29P2, SPDYE2, SPRTN, SRR, STAG3L4, STAM2, STRA6, SULT1A3, SYCE2, TARS1, TBC1D23, THOC2, THYN1, TLCD4-RWDD3,
TM4SF18, TMEM100, TMEM176A, TMEM263, TMEM273, TMSB4Y, TNFSF12-TNFSF13, TNFSF4, TOPORS, TPI1P2, TRIM16L, TRIM5, TRIP11, TRMT10C, TRMT13, TTC1, TTC23L, TWF1, UFL1, UGT2A3, USP30, VDAC1P8, VEZT, VPS45, VPS50,
WBP2NL, WDR5B, XPOT, XRCC5, XRN2, ZBTB14, ZC3H14, ZC3H15, ZFP62, ZNF14, ZNF184, ZNF214, ZNF226, ZNF410, ZNF480, ZNF542P, ZNF561, ZNF564, ZNF573, ZNF625-ZNF20, ZNF677, ZNF680, ZNF816, ZNF92, ZRANB2

Gene list: Network Androgen Receptor Epididymis GSE109062 1
Study: GSE109062
